Gene list: Loxapine
Species: Homo sapiens
Database: Enrichr library LINCS L1000 Chem Pert Consensus Sigs
Set type: genes differentially expressed after treatment with a drug or compound
Resource: https://maayanlab.cloud/sigcom-lincs/#/Download

Up-regulated or higher (247):
SERPING1, PMAIP1, SHMT1, FGFR2, ADH1B, HMGCR, LSS, SHROOM2, FASN, SELL, LMCD1, PDK4, IDI1, FDPS, NR2F2, C3, IGFBP2, FOXO3, ALDH1A1, CD163, TSPYL5, SCUBE2, EIF5A, MOXD1, CRCT1,
S100A10, DPYSL3, CYP4B1, DHCR7, GPR87, ALOX5, RPS4Y1, AIF1, MYH10, CXCL14, BEX4, MAOA, RIPK4, DEPP1, IL6ST, SFTPB, GINS2, NSDHL, PTK6, SPINK5, INSIG1, COBLL1, NOTCH2, MRPS12, EIF3B,
ADRB2, PTGDS, ZBED2, TSC22D3, OSR2, MAOB, CEBPD, GATM, GLUL, PELI1, TXNIP, EIF1AY, CTSH, HOPX, SGK1, CPA3, PLN, FBL, PLK1, NFE2L3, DEPTOR, TNS3, TMEM176B, C3AR1, APOD,
PYCARD, CXCL13, CD99, FOXO1, RBM3, AHNAK2, PLA1A, IL1R1, GREB1, NFKBIA, CST3, CFI, IRS2, NNMT, IRAK3, MIOS, EREG, NOP16, EXOSC7, LEF1, SCD, PPL, TIMM8B, RHOB, SYBU,
FKBP5, MRPL15, ARID5B, SLURP1, SFRP4, THBS1, GPNMB, MYC, STK39, ABLIM3, SAMD4A, SRSF7, F13A1, LMO3, PEA15, CCND2, DKK3, CAV1, TLR2, C1QB, ERLIN1, CALD1, GADD45B, CCL19, ACSL1,
PER1, TIPARP, HSPA2, ZNF185, BEX3, AK4, SQLE, KDM5D, MAL, GAS7, DAAM2, ZBTB16, IFITM3, CRNN, RRS1, TRIM14, DIDO1, RPL10, ITGA4, FDFT1, MGLL, NUP85, MS4A1, LDB3, SNAI2,
GADD45G, FILIP1L, PIEZO1, CYB5A, FN1, CD40, SFTPC, RIPOR2, SCEL, LDLR, ESRP1, EEF1A2, SMARCD2, SPOCK2, CRYBG1, SERPINA3, KLK10, CFD, SPARC, DAPK1, VSIG4, C7, ADGRG2, RARRES2, MCL1,
ANOS1, HMGCS1, S100A8, SELENOP, GNA14, STOM, FKBP4, SORBS1, ZFP36L2, IFI16, MT1E, PXN, DNAJB1, SP110, DHCR24, FGFR3, PDLIM5, L1CAM, SH3TC1, NDN, ELOVL2, JAK1, PDZD2, PLTP, EFEMP1,
ESD, NPY1R, GSPT2, TRIM22, DEFB1, ARHGAP29, TIMM9, AQP1, LPIN1, PIK3R1, ZNF586, AHNAK, DBI, CHP1, KLF6, HPGD, GPRC5A, SFTPA2, CHRDL1, MARCO, YBX3, ELK3, MCOLN1, UBAP2, CPM,
RAMP1, TUBB6, THBS2, PIK3IP1, MSMO1, PDZK1IP1, MAFB, NEDD9, THY1, KLF9, SLC31A2, PCP4, GIMAP5, MT1F, PRELP, C1QA, F3, UBE2L6, PCMTD2, SC5D, DCN, TRAM2

Down-regulated or lower (249):
TGIF1, RAI14, MMP3, TMEM106C, ASAP2, GCLM, KRT23, MEST, PRDX2, TMEM158, RAB31, CLCN3, LRP12, MYO1F, ADAM19, BTG3, RGS4, ATF3, NAA40, TICAM1, LRRN3, MPPED2, HBEGF, ZNF331, SFRP1,
FZD7, JUP, ARHGEF2, SELENBP1, CTSZ, HLTF, CRLF1, RAB14, ID4, IER3, MAGEA1, MAGEA6, SERPINI1, SOX4, ITPRID2, SOX9, EIF4G3, PHYH, GAP43, TOB1, YES1, KRT17, PCK1, EFHD2, ZIC1,
RFK, IVNS1ABP, SLC7A11, PKIA, WIF1, SMAD7, VEGFC, LIF, TSKU, S100P, NEK7, PNMA8A, HMGCS2, CDKN1A, PRTN3, TWF1, ID3, TENM3, ATP6V1D, AKR1C2, GLIPR1, OLFM4, MAB21L2, CXCL1, UCHL1,
SPHK1, AHI1, TMEM14A, GNG11, CREM, PTGS2, SLC2A3, KCNJ15, SOCS2, RCAN1, AZU1, PCSK1, NTRK2, SPRY2, VGLL4, GALNT12, CD177, PADI2, PPP1R14B, CHGA, KRT7, KYNU, POSTN, IL2RG, FCGBP,
PTPRN2, IL11, B4GALT3, TCIRG1, SPRY4, HBD, MMP1, IL4R, FABP4, CERK, S100A12, GRAMD1B, MAGEA3, LMO4, ID2, WSB2, NOTCH3, HEPH, PIP5K1B, MRC2, PDE4D, ADAMTS5, KCNN4, FNDC3A, ETV5,
CSGALNACT1, ATP13A3, TMEM38B, ABCG1, LARP6, HAS1, PLPP3, CXCL3, TVP23B, RASA1, CAMP, TGFB3, SCGB2A2, ATP6V0B, GALNT1, CXCL8, ARL4C, CBLB, MFSD12, BDNF, SLC26A2, PLVAP, SATB2, GNA11, CD55,
PCDH17, PPIB, APOBEC3B, BMP2, AKR1C1, CGA, THBD, STX1A, ABCG2, AKR1B10, ANPEP, PLCB3, GAL, PTPRD, AKR1C3, CCND1, KRT16, EFNB2, FLOT1, PROM1, PGF, IL1A, FOXO4, KIF5B, AK1,
GPER1, XYLT1, AUH, CLGN, NR4A1, VEGFA, IFRD1, PDIA3, SCG5, SLC4A4, PTN, DUSP4, CD36, PLAUR, TCN1, HMOX1, MLLT11, MMP9, DIRAS3, HAS2, NT5E, MSX1, LGALS3BP, BTBD3, PPFIA1,
ALG8, RALA, DDX10, HMG20B, IL6, EDEM1, DOCK10, APOA2, SLIT2, NQO1, STC2, COL5A2, SCG2, ALOX5AP, ENO2, FOSL1, RGS16, AGAP1, INHBA, CST7, NFIL3, DUSP6, IL24, TRIB2, TNFAIP6,
PHF1, VLDLR, STXBP1, SCPEP1, LXN, SMYD2, GDF15, CHI3L1, NR4A2, NTS, BCL3, SUPV3L1, CA2, CXADR, ADAM12, SLC39A14, G0S2, C5AR1, MYO10, STC1, PHLDA1, SPRED2, ANKRD10, PIP
